# CPC006 H1299 6H-valdecoxib-177.600006104

Organism: Homo sapiens
Source: Enrichr library LINCS L1000 Chem Pert
Set type: genes differentially expressed after treatment with a drug or compound
Resource: https://clue.io/

Up-regulated or higher (74):
- AASS (aminoadipate-semialdehyde synthase)
- ABHD6 (abhydrolase domain containing 6, acylglycerol lipase)
- ADGRE5 (adhesion G protein-coupled receptor E5)
- ADH5 (alcohol dehydrogenase 5 (class III), chi polypeptide)
- AKAP13 (A-kinase anchoring protein 13)
- AKR1C1 (aldo-keto reductase family 1 member C1)
- ARID5A (AT-rich interaction domain 5A)
- ATF4 (activating transcription factor 4)
- ATP6V0E1 (ATPase H+ transporting V0 subunit e1)
- C2CD5 (C2 calcium dependent domain containing 5)
- CA14 (carbonic anhydrase 14)
- CA4 (carbonic anhydrase 4)
- CACNA1G (calcium voltage-gated channel subunit alpha1 G)
- CALY (calcyon neuron specific vesicular protein)
- CAPG (capping actin protein, gelsolin like)
- CAPN10 (calpain 10)
- CCL25 (C-C motif chemokine ligand 25)
- CDC14B (cell division cycle 14B)
- CDC42EP1 (CDC42 effector protein 1)
- CDH3 (cadherin 3)
- CLIP1 (CAP-Gly domain containing linker protein 1)
- CNOT6 (CCR4-NOT transcription complex subunit 6)
- COPS7B (COP9 signalosome subunit 7B)
- COPS8 (COP9 signalosome subunit 8)
- CRELD2 (CRELD disulfide isomerase 2)
- CXCR4 (C-X-C motif chemokine receptor 4)
- DST (dystonin)
- EAPP (E2F associated phosphoprotein)
- EDA (ectodysplasin A)
- EIF1AX (eukaryotic translation initiation factor 1A X-linked)
- ENDOU (endonuclease, poly(U) specific)
- ENTREP3 (endosomal transmembrane epsin interactor 3)
- FBLN2 (fibulin 2)
- FOXRED2 (FAD dependent oxidoreductase domain containing 2)
- GAPDH (glyceraldehyde-3-phosphate dehydrogenase)
- GRIK1 (glutamate ionotropic receptor kainate type subunit 1)
- H2BC8 (H2B clustered histone 8)
- HLA-DRA (major histocompatibility complex, class II, DR alpha)
- HSD17B11 (hydroxysteroid 17-beta dehydrogenase 11)
- HYAL4 (hyaluronidase 4)
- IL6ST (interleukin 6 cytokine family signal transducer)
- INTS9 (integrator complex subunit 9)
- JUN (Jun proto-oncogene, AP-1 transcription factor subunit)
- KANSL1L (KAT8 regulatory NSL complex subunit 1 like)
- KCNK5 (potassium two pore domain channel subfamily K member 5)
- KIAA0753 (KIAA0753)
- KRT12 (keratin 12)
- KRT4 (keratin 4)
- MROH9 (maestro heat like repeat family member 9)
- MYO10 (myosin X)
- NCR1 (natural cytotoxicity triggering receptor 1)
- NDUFAF7 (NADH:ubiquinone oxidoreductase complex assembly factor 7)
- NOX4 (NADPH oxidase 4)
- NPHP4 (nephrocystin 4)
- NR0B1 (nuclear receptor subfamily 0 group B member 1)
- NR0B2 (nuclear receptor subfamily 0 group B member 2)
- PGAM1 (phosphoglycerate mutase 1)
- PHKG2 (phosphorylase kinase catalytic subunit gamma 2)
- POLR2I (RNA polymerase II subunit I)
- POU4F2 (POU class 4 homeobox 2)
- PPCDC (phosphopantothenoylcysteine decarboxylase)
- PPP2R5B (protein phosphatase 2 regulatory subunit B'beta)
- PRPF4 (pre-mRNA splicing tri-snRNP complex factor PRPF4)
- PSMD10 (proteasome 26S subunit, non-ATPase 10)
- PTK2B (protein tyrosine kinase 2 beta)
- SLC27A3 (solute carrier family 27 member 3)
- TBC1D1 (TBC1 domain family member 1)
- TRAPPC3 (trafficking protein particle complex subunit 3)
- UBQLN2 (ubiquilin 2)
- UBR7 (ubiquitin protein ligase E3 component n-recognin 7)
- UTP25 (UTP25 small subunit processome component)
- XPNPEP1 (X-prolyl aminopeptidase 1)
- ZWILCH (zwilch kinetochore protein)
- ZWINT (ZW10 interacting kinetochore protein)

Down-regulated or lower (83):
- WNT7A (Wnt family member 7A)
- CATSPERG (catsper channel auxiliary subunit gamma)
- ALAD (aminolevulinate dehydratase)
- GABRR2 (gamma-aminobutyric acid type A receptor subunit rho2)
- EGFR (epidermal growth factor receptor)
- CNOT3 (CCR4-NOT transcription complex subunit 3)
- BCAN (brevican)
- HSPH1 (heat shock protein family H (Hsp110) member 1)
- AFF1 (ALF transcription elongation factor 1)
- DSCR4 (Down syndrome critical region 4)
- SPINK2 (serine peptidase inhibitor Kazal type 2)
- GCNT3 (glucosaminyl (N-acetyl) transferase 3, mucin type)
- ERG (ETS transcription factor ERG)
- ARMCX6 (armadillo repeat containing X-linked 6)
- DAXX (death domain associated protein)
- DLGAP1 (DLG associated protein 1)
- DNMT1 (DNA methyltransferase 1)
- BLVRA (biliverdin reductase A)
- IFI44L (interferon induced protein 44 like)
- SEC61A2 (SEC61 translocon subunit alpha 2)
- ST7 (suppression of tumorigenicity 7)
- NALF2 (NALCN channel auxiliary factor 2)
- LHX1 (LIM homeobox 1)
- RPL39L (ribosomal protein L39 like)
- CNOT8 (CCR4-NOT transcription complex subunit 8)
- KLF3-AS1 (KLF3 antisense RNA 1)
- BCAT1 (branched chain amino acid transaminase 1)
- CERS4 (ceramide synthase 4)
- CORO1A (coronin 1A)
- ALDH6A1 (aldehyde dehydrogenase 6 family member A1)
- LYN (LYN proto-oncogene, Src family tyrosine kinase)
- PGRMC1 (progesterone receptor membrane component 1)
- ATG12 (autophagy related 12)
- STAMBP (STAM binding protein)
- GOLGB1 (golgin B1)
- IGHM (immunoglobulin heavy constant mu)
- IGFBP1 (insulin like growth factor binding protein 1)
- ANKRA2 (ankyrin repeat family A member 2)
- FKBP4 (FKBP prolyl isomerase 4)
- ARSD (arylsulfatase D)
- MELK (maternal embryonic leucine zipper kinase)
- SFRP1 (secreted frizzled related protein 1)
- FAM13A (family with sequence similarity 13 member A)
- PTPRCAP (protein tyrosine phosphatase receptor type C associated protein)
- SLC22A1 (solute carrier family 22 member 1)
- AIMP2 (aminoacyl tRNA synthetase complex interacting multifunctional protein 2)
- EED (embryonic ectoderm development)
- CENPM (centromere protein M)
- STX1A (syntaxin 1A)
- CAV1 (caveolin 1)
- CCND3 (cyclin D3)
- GABRQ (gamma-aminobutyric acid type A receptor subunit theta)
- ATP9B (ATPase phospholipid transporting 9B)
- KPLCE (KPRP N-terminal and LCE C-terminal like protein)
- SNTB2 (syntrophin beta 2)
- CDC42 (cell division cycle 42)
- AAGAB (alpha and gamma adaptin binding protein)
- NRCAM (neuronal cell adhesion molecule)
- UBE3C (ubiquitin protein ligase E3C)
- RPL18 (ribosomal protein L18)
- SSTR3 (somatostatin receptor 3)
- BMP7 (bone morphogenetic protein 7)
- RRAGA (Ras related GTP binding A)
- ADSL (adenylosuccinate lyase)
- YJU2 (YJU2 splicing factor homolog)
- VGLL4 (vestigial like family member 4)
- NGRN (neugrin, neurite outgrowth associated)
- CASP1 (caspase 1)
- SIKE1 (suppressor of IKBKE 1)
- CNTLN (centlein)
- ADAR (adenosine deaminase RNA specific)
- PPP1R12B (protein phosphatase 1 regulatory subunit 12B)
- ANO10 (anoctamin 10)
- RFPL2 (ret finger protein like 2)
- RFX1 (regulatory factor X1)
- ARFIP1 (ARF interacting protein 1)
- C2 (complement C2)
- SYPL1 (synaptophysin like 1)
- RPP38 (ribonuclease P/MRP subunit p38)
- BAHD1 (bromo adjacent homology domain containing 1)
- GULP1 (GULP PTB domain containing engulfment adaptor 1)
- DNAJC9 (DnaJ heat shock protein family (Hsp40) member C9)
- CDC14B (cell division cycle 14B)
